# BRD-K71823332_S1297_MCF7_24.0_h_10.0_um

Organism: Homo sapiens
Source: Harmonizome dataset LINCS L1000 CMAP Signatures of Differentially Expressed Genes for Small Molecules
Set type: small molecule perturbation
Association: gene-small molecule associations by differential expression of gene following small molecule perturbation
Measurement: gene expression by L1000 assay

Increased expression (84):
1060P11.3, A2M, ACTN4, BAG2, BCL11A, CAPN2, CAV1, CAV2, CD14, CD163, CLC, COCH, COL18A1, CSNK1D, CXCL8, DEFA4, ELANE, EMP3, EPAS1, ERBB2, EREG, FABP4, FABP5, FEZ2, FLNA,
FSCN1, FSTL1, GABBR2, GPM6A, GPM6B, H3-3B, HCAR3, HMG20B, HOMER3, IGF2BP3, IGFBP7, IGHM, INHBB, JMJD6, KRT14, LMO4, LPL, LTF, MAP1B, MFSD12, MS4A3, MSRA, MT1E, MT1F, MT1G,
MT1H, MT1HL1, MT1X, MTA1, NCF1C, NTS, OBSL1, PKP1, PPARG, PRG2, PRMT1, PTX3, RAP1GAP, S100A12, S100A9, SATB2, SDC2, SEC62, SERPINB2, SMARCA4, STXBP2, TCL1A, TGFBI, TMEM158, TPM1,
TPM4, TPSAB1, TPSB2, TUBB2A, TUBB2B, TUBB6, VCAN, ZIC1, ZNF91

Decreased expression (93):
ADH5, AHR, AKR1C3, ALDH2, ARMCX1, ASCL1, ATP9A, BET1, BNIP3, CCNE2, CCNF, CDCA4, CDK1, CDK4, CDKN1C, CDKN2C, CHEK2, COBLL1, DEPTOR, DNAJB1, DNAJB9, DTL, EDNRA, ELF3, EMG1,
ESR1, FIS1, FOXJ3, FXYD3, G3BP1, GALNT6, GATA3, GDI2, GNPDA1, GSPT2, GSTM3, GUCY1B1, GULP1, H4C3, HADH, HES1, HPRT1, IFNGR1, IGF1R, KDELR3, KIF2C, MAD2L1, MAN2A1, MELK, MSH6,
MTHFD2, MUC1, MUC5AC, NEDD9, NET1, NFKBIA, NOLC1, NRIP1, PCNA, PLEKHA5, PLEKHF2, PPP1R3C, RETREG1, RNASE4, RUFY3, SELENOT, SPINT2, STAG2, SUB1, SULF1, TBL1XR1, TFF1, TFPI2, TM4SF1, TM9SF2,
TMED10, TMED2, TNFSF10, TOMM70, TOP2A, TPD52L1, TSPAN6, TXNDC9, TYMS, UBE2A, UBE2C, UCP2, UGCG, VCAM1, WEE1, WFDC2, XBP1, ZWINT
